Organism: Homo sapiens
Source: Enrichr library LINCS L1000 Chem Pert
Set type: genes differentially expressed after treatment with a drug or compound
Resource: https://clue.io/

Up-regulated or higher (34):
ABAT, ABCA4, ADH5, ARHGAP19, ARHGAP22, ARHGAP35, ASRGL1, BIRC2, BRAP, CCL25, CDC42EP1, CENPS, CEP76, CEP85, CLDN7, CPD, CTBP2, DCK, DICER1, FAIM, FGFR2, FLJ42627, GDI2, GRN, HNRNPL,
MNAT1, NKAPD1, PAX4, PLCE1, PTK2B, SIRT3, TLCD3A, UGT8, ZC3H7B

Down-regulated or lower (13):
AOX1, TGFB2, CCND2, ZNF512B, DDR2, PSG3, NOX4, EI24, HGF, CYP4B1, ITGB2, CRB1, PPWD1

Set: CPC006 HA1E 6H-(e)-capsaicin-160.0
